Organism: Homo sapiens
Source: Enrichr library Drug Perturbations from GEO 2014
Set type: genes differentially expressed after treatment with a drug or compound
Resource: http://www.ncbi.nlm.nih.gov/geo/

Up-regulated or higher (1755):
ILKAP, NUCB2, RNGTT, PSMD2, TIMM17A, EIF3A, PANK3, ATP1B3, EIF4B, TNPO3, FNDC3B, KPNA1, PARP2, ITGB1, ALCAM, FAM111A, GART, CSNK1A1, ACSL4, NT5E, TTC3, EIF2S3, MTHFS, BTF3, CD164,
SMAD4, WDR76, TUBA1A, DVL1, TGFB1I1, ZPR1, TPM4, GNA11, RAB6C, FANCI, WARS1, GPC4, CRLF3, PSMC6, PKM, FLOT1, B2M, ISOC1, PDHA1, RO60, HIBCH, LSM6, HADHB, KLHL36, AXL,
HMGCR, VCAN, VCP, NME4, MED17, 216822_X_AT, ARPC3, CKAP4, ETV5, PAQR3, RPL7, GCN1, NDUFC2, HINT1, PREPL, ISYNA1, AVEN, TAX1BP1, PPID, COPB1, TFCP2, CETN2, ZNF562, AI307760, CHMP4A,
TMEM38B, KPNA2, SIGIRR, MCL1, KLHL23, FBXO7, ACTR2, U2AF2, CST6, SGTA, PIK3CB, ARL3, NRIP1, MLPH, MICB, BAG3, DGCR6L, PRPF19, SEC23B, CDC42EP1, BAG6, MRPS34, PRSS53, WASF2, DCBLD2,
MLX, TMED5, HS2ST1, TXNL4A, SF1, IDH3G, DLGAP5, GHITM, C11orf58, MRPL9, RBL2, SOBP, RRM2, CD99, ARPC1B, OBSL1, LSM12, HPCAL1, RSRC1, NHEJ1, TCEA1, IQGAP1, SSB, PIP5K1A, SUB1,
JUND, SERF2, ARL6IP5, SPCS1, GPR107, SLC4A2, YEATS2, DKK1, DYNLT1, NMD3, PLS3, WAC, CDH3, STX2, LPCAT1, PSMA4, COTL1, STX7, LOC728026, KPNB1, DEK, UBXN4, CLPTM1, NOMO3, MAT2A,
DNAJC3, G3BP1, PBX3, RPRD1A, RALB, TBCE, HAGH, KDM2A, RCN1, PAFAH1B1, ELOVL5, ARPC5, THOC2, PIM2, MEN1, MTARC2, CTBP1, RRBP1, ATAD2, RXRA, LSM5, PTENP1, UBA6, CYB5A, EDRF1,
SNAP23, NOL8, ACTG1, C11orf24, PMP22, TARS1, ITSN1, VDAC1, LHX2, NPEPPS, UGCG, SNRNP27, INPP5F, POR, MYL12B, HNRNPD, LMNB1, CDA, PABPC1, RING1, ARF4, MLF2, SLC43A3, NUP50, 217379_AT,
HSP90B1, MAEA, TRIOBP, PPP2R1A, TMEM14A, LGALS3BP, MPRIP, MRPL42, PNN, LASP1, RPS14P3, DYNC1I2, COMMD10, MALT1, AP1S1, COMMD8, NAA60, C19orf53, ANO1, HSPA8, CUL3, POLA1, LOC100507315, DUSP4, RWDD1,
KIF18A, UCHL5, SRPX, NUS1, GORASP2, TMEM41B, MINK1, DBN1, CREG1, USP22, H2BC12L, ATP6V0E2, ANXA6, STAG2, CSTB, GM2A, KIFBP, RAC1, SMARCA5, CKS1B, CRIP2, NDUFS6, ANKRD27, MOB1A, CDK19,
TSR3, CRKL, PKP3, ABCD3, AMD1, AP1B1, ACTN4, DHX16, GSE1, SCO2, MCUR1, NME1, AFG2B, DLST, TNFRSF10B, HNRNPH1, B4GALT5, S100A6, BBLN, EEF1A2, TMED7, SWAP70, FBXO9, TTI2, TOMM40,
FKBP3, SLC39A6, TMCO1, RPL10, MAFG, EIF4EBP1, RTN4, HNRNPK, SEC61G, PLOD1, SHMT2, ID2, MBNL2, KIF5B, SS18, FTH1P5, CACTIN, RAI14, MBD4, RSU1, PDCD10, DUS1L, DNAJC13, LAPTM4A, MARCKS,
SLC25A5, USP4, ENSA, CANT1, W26593, RGS2, EXOSC2, CETN3, RB1, ATP1A1, PFKP, NCKAP1, FKBP2, SYT17, VBP1, CDC5L, NRAS, SERBP1, TXN, NDRG1, MAP2K2, CALD1, KITLG, TSN, ZNF146,
MT1H, TBL2, LBR, TSPAN14, NGRN, USO1, USP24, MTHFD1, LIF, DDX17, RPL10L, CACNB3, EIF1, DSCC1, HSPA4, TXNRD1, PPP3CC, TWF1, LSR, HMGCL, PLCB3, EXT2, CCDC85B, BRD7, PPIH,
PPP4C, HSD17B7, PRNP, LRRFIP1, ZCCHC8, AKR1C1, SELENOF, RAD21, RPS8, RPSA, SCD, STAU1, MPST, PEX5, RAC2, DNAJC16, ENOPH1, RBP1, RPL5, EIF4A1, RAB13, CREBL2, RIC8A, GLG1, DNAJB1,
PPM1F, SMCHD1, HDGF, CDV3, ATP6V0C, PSMD12, MCM4, FHL1, SERINC1, CALM1, NCAPG, LDLR, PIK3C3, PERP, HNRNPU, MAP4, QSOX1, SCRN1, NXN, PPIB, SQSTM1, EIF4A2, SMU1, GTF2F1, F8,
PLIN3, SNAP29, PTMA, USE1, DHX9, SKP1, TBL1X, GPX4, USP11, AF078844, RNF114, PPFIA1, DCTPP1, R3HDM1, IPO9, MYL4, CLSTN3, MAGEA2B, ZFAND6, CEBPG, STXBP1, CIAO2B, MSL2, PLXNA3, POLR2L,
FSD1, P4HB, NOS3, ELP1, SEPTIN10, GPN3, SEC23IP, SEC31A, CUL4B, 213826_S_AT, S100A4, PFDN4, FEZ2, ACTR3, PRDX3, RPL32, ACTR1A, UGDH, CAT, ALG13, THOC6, DUT, PRF1, CDC73, LOC100505584,
TMEFF1, SGPL1, RRAGD, DDX39A, PAK4, WIZ, RHOA, PSAP, KTN1, CRIP1, CTNNB1, HOXC6, KLK6, TERF2, OAZ1, H3P6, PABPC4, CDK2AP2, PHGDH, TOP2B, FNBP1, RBM5, RAD54L, CREB3, ENTPD4,
PRKAR2B, MSMO1, RPS11, MED18, BDNF, PSAT1, TPR, PGRMC1, MPHOSPH8, SLC20A1, RPA3, ITGB5, LOC100510525, BSDC1, SLC1A5, SKIC3, GOLIM4, BIRC5, EIF5A, CTPS1, CFDP1, GNAI3, SEL1L3, DNM1L, DEPDC1,
XPOT, PLEKHB2, MAGOHB, ACOX2, GSPT1, TPGS2, LARP4B, TCF12, MAP1LC3B, SMARCC1, GADD45B, MAGT1, PSIP1, MCM6, COPG1, SPOUT1, C8ORF60, CD44, NOC3L, MSN, RNF13, CAPN1, API5, GRK6, VPS41,
TANK, YWHAE, ACBD3, CACYBP, STC2, SUCO, ADH5, KLF10, SRSF10, SRSF1, KDELR3, S100A11, GBE1, COX5B, IFITM3, PTP4A2, POLE, F8A3, MEA1, DNAJB9, SH3BGRL3, NFE2L1, NT5DC2, MAD2L1, RABEPK,
EHMT2, ESYT1, WEE1, GRB10, HOXA5, BCORL1, RPL13A, HLA-E, JMJD6, TWIST1, CD9, CTSB, XPO7, AHR, EPCAM, APLP2, MRPL16, PLAU, PSPH, TSC1, NCBP1, RBM12, LAGE3, MORF4, ZC3H13,
HBA2, DNAJA3, ASAP2, BNIP3, HSPA5, CLDN7, CHMP5, MPHOSPH9, RPS10, TFRC, MT1F, ATP6V1C1, RHOBTB3, MIR1244-2, RBM14, TNFSF18, TNFRSF12A, C6orf62, F3, DEGS1, DNAJB6, MALL, 208347_AT, TRA2B, 206936_X_AT,
CNN3, BCL2L1, ANKRD40, ATP6V0E1, TMBIM4, APOBEC3B, BRCC3, DCP2, XYLT2, SIN3B, IDH1, PPIE, SERINC3, AA156240, FAM3A, UNC45A, GNS, ACLY, LOC440434, SLC35B1, ATP2A2, SLC16A3, OS9, MAPK1, SECTM1,
217363_X_AT, ANXA11, LIMA1, GPX1, XRCC2, METRN, NONO, GSR, TSC22D2, STYXL1, 221419_S_AT, TRIM2, MAP2K1, YES1, TM9SF2, HNRNPR, RPL14, RAD1, ADCY3, MCFD2, RANGAP1, GNL3, C1D, LEPROTL1, CDC25B,
CSNK1D, HMGB1, FAM120A, PEBP1, MGLL, EPRS1, DDOST, ILF3, UBE2G1, APMAP, LOC100129361, CHST15, PIGF, NAP1L1, LIN7C, LOXL2, FER, ATMIN, CHEK1, TOR1A, EIF5, SEMA4C, MRPL33, URI1, SH3BP4,
OSBPL1A, HSD17B11, EMD, GMPS, CCND3, SIGMAR1, FNTA, ORC4, DYNLRB1, SSR4, PDIA4, HACD1, ACTB, ME2, SLCO4A1, FGFR3, HMBOX1, NDUFA3, TIMM23, PEDS1-UBE2V1, PRKCSH, ADGRE5, SLC35A1, SPCS3, MTHFD2,
DENND2B, YWHAZ, PRKCZ, SMURF2, REST, RNF10, LPGAT1, GOLT1B, TKT, PSMD13, UBQLN2, H1-0, KLF5, GINS2, AMMECR1, NUDT15, ARHGEF10, CNOT7, BMI1, ANXA2P2, NKRF, RND3, EEIG1, L1CAM, RHOT1,
STK24, STIP1, SOAT1, NFIB, SMN2, SERPINB6, CDC34, WDR1, CDK2, DLG1, TPT1, H2AZ2, PDAP1, CAPNS1, SMAD2, SERPINB9, ECHS1, COPB2, PRDX2, OGDH, HNRNPC, GGCX, HUS1, ITM2B, ARFGAP3,
MED13L, HMGB3, STAT6, SINHCAF, TCN2, NDUFA1, ATP6AP1, DHPS, ARL6IP1, MPHOSPH10, CTSH, LMNB2, TUBB2A, MBP, FSTL1, NOL12, CUL2, ELOVL6, SETP4, SUCLA2, UROD, MANF, STMN1, SCN5A, CYP24A1,
TNFRSF21, PTBP1, AP3S1, PAGR1, ARL6IP4, SH3GLB1, BBIP1, AIP, MYBL2, CYB5R3, HSF1, PTP4A1, SERTAD2, ADCY9, MED16, ETFA, SENP3, CLU, HIPK1, USP46, PTPRO, HSD17B4, GLS, CERS2, MRPL12,
ARF6, IFRD1, TASOR2, UBE2S, FXR2, HSPA1B, GRK5, HSBP1, BIK, CALU, MARS1, SON, CBX6, DDX24, CHAC1, WDR26, ADI1, ACOX1, ENC1, MTAP, MSX1, NUDC, NCAPD2, PARVA, SLC6A8,
CALCOCO2, FAM50A, TLE5, ATP5F1E, RBMX2, KMT5A, NDUFA7, BCAS2, RRAGA, HIF1A, COX7A2, SLC25A36, NHERF1, CEP57, PAFAH1B3, IDI1, TMEM106C, CCND1, PLXNA1, TMEM147, MINPP1, PCGF1, MAP7, DCPH1, ATP6AP2,
ARAF, LAPTM4B, H2AX, TMBIM6, ZPR1P1, RBM8A, MTERF3, RPL27A, GAPDH, TMED9, PRAME, AGFG1, SPOP, DMAC2, SUPT4H1, TOR1AIP1, GNPTAB, PAIP1, DNASE1L1, ADD1, RAB6A, TMEM131, YARS2, IDH3A, ST14,
TJP1, PSME2, GULP1, IGFBP2, RBFOX2, TMEM258, PPRC1, SNX3, DNMBP, FAM3C, CHORDC1, UBFD1, TMEM248, TSPAN5, TCF3, RPL18AP3, TMEM183BP, WDR44, RBM26, MYO1B, ADAM9, GALNT7, DDR1, ERLIN1, UBE2W,
EMP3, VPS52, TERF2IP, ADISSP, ABHD11, FADS1, MRPS14, ANXA4, PRKCI, CSE1L, ZNF576, CANX, GAS2L1, MT1E, PPFIBP1, MAP4K4, NADK, GLUL, TBL1XR1, SRSF4, ARHGAP29, CD59, ARHGEF6, HABP4, NOP56,
PDIA6, IRS2, CLIC4, CLDN3, PDCD2, LOC728825, SOX9, DYNLL1, COMMD3, TNNT1, TMEM123, CSNK2A1, IPO7, SRP9, EIF4G1, PAPOLA, RHPN1-AS1, KLK10, YBX1, TUBB, MTCH1, RCN2, UPF3B, RPS19, HSPB1,
LAMP2, HMGN1, YARS1, TPM1, CCT5, SUZ12, CUL4A, TERF1, ERF, SZRD1, TRIB2, PPIA, PYCR1, SLC9D1, CD2AP, MTCH2, UBP1, GNAS, COX17, EGLN1, HSPA13, CARM1, SRD5A1, NMT1, ZNF713,
UNG, CLIC3, NAA15, FERMT1, TUBA3C, PPP2R5C, DERL2, OSBPL10, DCAF6, RDH11, RESF1, EIF3J, RPL37A, PTK2, NPC2, ATP6V1D, SNX1, CISD1, EMP1, SARAF, TIMM13, CCDC59, KDELR2, FLNA, PNPLA6,
AKR1B1, SLC30A5, SRPK1, CKMT1A, MTCL1, ATP1B1, MT2A, GPAA1, RNPS1, FBXO5, UBE2J1, PLPP2, UTP14A, NEDD8, MYH9, GTPBP4, SAR1B, CHST7, CNIH4, UBXN2B, PGK1, CDC6, UBE2I, SMNDC1, PTPA,
NPTN, ACOT7, MCM2, TMEM70, KLF2, PI4KAP1, OCRL, KXD1, 214801_AT, AP3D1, CD55, TRIP12, HOXB7, CBX3, NQO1, LAMP1, TMPO, TIMP2, GDI1, RYK, PARD6B, RALBP1, PGLS, RHOQ, UTP25,
EGFR, IGFBP6, FKBP4, MAGEA3, YWHAB, SAE1, TLK1, PRR3, NR2F2, GLRX, DESI1, ACSL3, GCAT, MCTS1, TMEM185B, SERINC5, TBCB, HTATSF1, SLC39A14, PCID2, PCBP2, SUMO2, IGF2BP3, INTS6, SERPINE1,
SDHD, TAPBP, GMNN, CDC42BPA, SERPINH1, LARP1, SLC25A4, SEC62, RPL23, HDAC2, C2CD2, PAPSS2, SACM1L, MORC2, PALM2AKAP2, IRAK1, PYGB, ATG12, RNASEH1, HIGD2A, RAP1A, SRSF2, TGFA, IL13RA1, C1GALT1C1,
AF113008, PNPO, NOLC1, DENND5A, MOCOS, WIPI1, DHFR, APRT, CAST, SPR, OXLD1, ASNS, WDR11, CEP55, DTYMK, RTL8A, GLYR1, ST13, SLC30A1, RPL38, MAPT, PCBD1, SEPTIN8, MAX, PPP1CB,
FUS, SMC4, LOC100093631, PXN, CDC27, IPO5, HPRT1, RPL27, INTS3, SLC1A3, NR2F1, PRPF31, MCAM, ZNF91, EOLA1, TOPBP1, DNAJA1, GTF2A2, CRABP2, CTBP2, TAX1BP3, EEF1D, MT1HL1, LUC7L3, BFAR,
DDIT4, RTL8C, H4C3, VPS8, NSD2, ROCK1, RTCA, UBE3C, CHP1, CTSA, PPP2CB, ARF3, MET, PLA2G6, QKI, MCC, CNN2, UBC, PDGFC, HSP90AB1, MOSPD1, ITGA6, TRIB1, ELAVL1, H2AZ1,
TBC1D5, CDIPT, HDLBP, ANP32A, SNAPC3, ROCK2, GRPEL1, H4C11, RPL31, SRP72, IL27RA, KLF6, SRSF6, RLIM, BSG, CMC2, TCF25, PCBP1, PTBP3, UBOX5, EID1, POLD2, ELK3, HLA-C, CAV2,
SNRPA1, CABIN1, AKT3, ERP29, APBB2, RAB1A, IFITM2, COLGALT1, GNAI2, ATP6V0B, DNAJC7, EIF3G, UBE2B, RHOC, FMR1, FTL, FLII, GALNT1, ASIC1, WWTR1, MEAF6, CDCP1, NUCLEOLIN, G6PD, AKR7A2,
SLC3A2, TRMT112, ACYP1, LEPR, RPS6KB1, YME1L1, MRPL20, STK17A, EHBP1, C5orf15, WDR6, GNPAT, KCNG1, STRN3, CCNE2, CKB, EPHA2, ADD3, PTOV1, MBTPS1, MRPL18, DRG2, ANKRD10, MAGEA6, SHCBP1,
CPS1, TRA2A, LARP4, LTN1, DNAJB14, CD46, BCAP31, SERP1, RAB7A, NDUFA13, SSR3, TFE3, EPB41L2, RBMS1, HSPA9, ATP5ME, HOOK1, DCAF7, CAVIN1, FOSL1, LOC729020, MECP2, CAPZB, SHC1, KLC2,
CALM3, TRIM44, TAF6, MRPL57, FBXW11, CAV1, GPRC5A, SH3TC2, ORMDL2, TMA7, RBM25, PSMB4, TNFRSF1A, IDS, ZMYM6, SLC38A12, RPS25, CERS6, SHB, BTD, CPD, GNB5, PTPN11, OLFML2B, PSMD7,
CILK1, CEP170, KCTD14, CMTM6, SNTB2, CAP1, STK39, ITPRID2, SSR1, KDELR1, TNPO1, KRT19, CNOT4, AGPAT5, 217322_X_AT, MTERF4, HAX1, HNRNPUL1, FRG1, SPATS2L, ARPC2, DKC1, FUT8, PLS1, CAPZA1,
SLC7A11, PRKAR1A, TMEM50B, NDUFA6, UGP2, C1orf159, RHEB, BE312027, SLC7A1, ECHDC1, RHOB, C1QBP, GNB2, CCT6A, FKBP1A, RAB8A, 216565_X_AT, NME1-NME2, VAPA, ENTREP3, RAP2C, RAP1B, POT1, MYOF, ANXA2,
CAPRIN1, TSC2, SPTLC1, NDUFB5, SLC25A1, TES, KHDRBS3, JPT2, DPYSL2, AHSA1, LSM4, ADA, GOLPH3, BCLAF1, HLA-F-AS1, UCP2, CAB39, ATP6V1G1, FERMT2, MCM7, GALE, KCTD5, YWHAQ, NUP153, KAT6B,
LGALS1, UBE2V2, NOP10, PPME1, AKAP9, KHSRP, TMEM184B, XBP1, PRPF4, PFN1, P4HA1, EIF4E, ZNF771, ELOC, F11R, CD2BP2, NMI, AIDA, NTAN1, PLP2, HERPUD1, CDKN1B, DDAH2, TACC2, PRC1,
TK1, RPS18, OAT, CALR, METTL1, HSPD1, RPLP2, SRSF9, RDX, AUH, MAPRE1, AIFM1, SLC7A5, USP33, SORL1, STXBP2, AARS1, GNG4, NBN, RITA1, MACF1, LENEP, ATF4, RANBP1, TMED2,
AP1G1, PABPN1, EZR, HNRNPH3, TSPYL1, PPM1B, TRIB3, YTHDF2, RFC4, BRD2, SNUPN, CYP51A1, SETX, TDP2, YY1, MGAT4C, PDP1, SP3, GLRX2, CHTOP, MAFF, CEBPB, NEK4, SART3, UBA1,
UBE3A, NME3, NSMCE4A, UBB, CYB5B, PDLIM5, PLPBP, CAPZA2, PITPNC1, NME7, ACIN1, S100A10, UQCRC2, ABLIM3, TASOR, MTMR1, ELMO2, CEPT1, TIAM1, PTPRF, PPIC, CAMSAP1, TMEM126B, TGIF1, HTATIP2,
POLR2F, CYCS, GLT8D1, RPAIN, COX7C, CDS2, HMOX2, HNRNPA2B1, CSAG2, TMEM184C, MYO6, IGF2BP2, HDAC1, DUSP6, TM9SF3, SDCBP, DLG5, AKAP12, LPIN2, ZC3H15, RAB5B, TPM2, CAND1, TMED10, STX10,
RPL23A, NARS1, APEH, NELFE, NBL1, SUCLG1, SMAD6, TOP1, ZNF638, HOMER3, RPLP0, P4HA2, NDUFAF3, TSC22D1, CCNI, TNIP2, CSDE1, C1QB, STK3, RER1, TRAM1, SYNCRIP, MSTO2P, BAZ1A, BRD3,
KCMF1, HMMR, RAD23B, AP5M1, SLC25A24, AGL, WSB2, NECTIN3, AA861608, PPP3CB, MTDH, PAWR, VCL, ZC3H11A, ZBED5, AKR7A3, U88968, EREG, ICE2, H2BC5, COPS5, PLOD2, SLBP, JAK1, TACC3,
YIPF1, KDM6B, ZNF217, EEF1A1P9, ACTN1, HCFC1R1, MLXIP, SOX4, CTR9, JADE2, POGLUT1, MRPL19, APLP1, EIF4EBP2, NDUFB2, EIF2S2, SLC31A1, PTMS, RPAP3, RAB5IF, SRSF8, IARS1, NAA10, AGPAT2, FOLR1,
BNIP3L, COL13A1, MT1G, RPL41, F2RL1, RAD23A, TLE1, ADGRG6, NANS, 214001_X_AT, IL6ST, NSDHL, ZBTB18, CARS2, RAB14, RPN1, HADH, NUP62, DBI, FAM89B, VAMP7, SPG21, RPS2, TSG101, SRSF7,
NXT2, SLC39A1, TM9SF4, MRPS30, EIF4G2, RPL39, UTP14C, AZIN1, RTEL1, CORO1C, TXNDC5, TPD52L2, PSMB2, INAVA, 221798_X_AT, TAF1A, BAG2, IFNGR2, ADAM15, YBX3, PMAIP1, DHCR24, NEK7, ABT1, SMARCAL1,
ASPH, UXS1, CDK2AP1, LTBR, ABR, NUP43, FNBP1L, CASP6, IL18, SEC23A, OGFR, USF2, GATC, LRP10, MUS81, RBBP4, UBE2E1, ACAA1, DR1, CDH1, TAF4, PHB1, ARF5, MYCBP, ABHD3,
PDS5A, PICALM, FSCN1, ERBIN, SNF8, CA12, SQLE, GNB1, FBXO2, GCA, GCLM, SCARB2, ANXA3, DDX18, ITGB4, CNDP2, HNRNPA3, RPS21, HAUS7, STK26, SPAST, NETO2, RRS1, ATOX1, SKAP2,
AK026449, PABPC3, ATP5MC2, ANKRD13C-DT, ANP32B, RAN, CFAP20, PSMA7, LEPROT, SNX17, ATXN3, SARS1, ADIPOR2, TRAF3IP2, PTTG1IP, ANKRD11, GDF15, PTEN, MED14, PRP4K, MT1X, ZMYND8, NFYC, RBM39, PDIA3,
EIF4E2, TMSB10, WDR82, IST1, SMS, PPP1R2, STK38, SUMO1, C4orf46, MKNK2, RPL18, AGPS, RPS3A, APPBP2, FARP1, ATP6V0A2, S100A2, ZZZ3, CDYL, PAICS, LEMD3, ELF4, ENOSF1, ALDH1B1, KLHL2,
NTAQ1, PRDX1, POLR2E, SF3A1, SMARCA1, PPP6R1, ARMC1, CRELD2, UBE2A, CARS1, NELFB, COMT, CD47, GLUD1, LPCAT4, XRCC4, BCL7B, ADIPOR1, YTHDF3, SLC50A1, TMSB4XP8, PPDPF, MLEC, VEZF1, GARS1,
HOXA10, ITCH, ANXA5, NUDT21, HMGA1

Gene set: bexarotene homo sapiens gpl96 gds2777 chdir
Study: GDS2777
